Gene list: Rbm15 KO mouse GSE37047 sample 173
Species: Mus musculus
Database: Enrichr library Gene Perturbations from GEO
Study: GSE37047
Set type: genes differentially expressed after knockdown, knockout, mutation or overexpression of the named gene
Resource: http://www.ncbi.nlm.nih.gov/geo/

Up-regulated or higher (323):
Hmga2, Ptprcap, Coa3, Ighg1, Ipo11, Trim47, Gfer, Rbpms2, Spns2, Ubxn1, Fen1, Plxnb2, Mea1, Tgm2, Ppp1r14b, Mrpl12, Itga6, Ythdf2, Park7, Gm8225, Apoe, Saraf, Dctpp1, Itga2b, Ninj1,
Ech1, Nenf, Kdm3b, Mrpl43, Mrps15, Smpd1, Mrps7, Tmem40, Slc19a1, Lgals1, Nudt1, Mrpl52, Pex39, Gp1bb, Rpl36al, Rpl36a, Pf4, Pcyox1, Nedd8, Emc6, Stx12, Uqcc3, Plscr1, Ptgs1, Mcpt8, Psmc3,
Ubn1, Ski, Rbmxl1, Trappc5, Dab2ip, Dock1, Grpel1, Pgp, Gng11, Blvra, St3gal1, Tes3-ps, Gm2710, Lst1, Nfe2, Rbp1, Fxn, Zbed4, Bcl11a, Ndufa13, Bgn, Acyp1, Rps8, Prpf19, Vwf,
Mrpl34, Fut8, Tubb6, Hexa, Ap2m1, Mbd6, Nxt1, Timm8b, Pla2g4a, Gm10335, Mki67, Emc8, Snhg8, Ptprv, Chchd2l2, Anapc13, Rps26, Snap47, Fads1, Ndufb4, Muc13, Cct7, Serpina3g, Mrpl16, Jund,
Zmpste24, Mak16, Rpl36, Polr2l, Tgfb1, Scamp1, Apobr, Krtcap2, Rpl35, H2-DMa, Gpx4, Atp5mc1, Mrps21, Ndufv1, Cavin2, Gata2, Lrrc8a, Gfi1b, Ppib, Rexo2, Rpp21, Fez2, Ehd4, Fau, Puf60,
Tmem98, Dlgap4, Tmub2, Pnp2, C1qb, Xtbd1, Uqcrfs1, 1700123O20Rik, Gon4l, Tnfrsf21, Kbtbd2, Prr3, Dusp3, Ube2v1, Tomm5, Fxyd5, Cox7a2l, Gtf3c4, Tspan14, Rps7, Tal1, Cisd1, Rpl37a, Timm13, Mybbp1a,
Fhl1, Ahsa1, Bag1, Rpl11, Cdc34, Gm10709, H2ac23, Aco2, Prdx4, Itih5, Ndufa11, Rpn1, Ubl7, Ddx50, Selenbp1, Asnsd1, Cr1l, Ss18l2, Nedd4, Cops8, Pdzk1ip1, Ruvbl2, Ndufs6, Tdrd3, Cdk5rap1,
Tmem87a, Fam174b, Polr2b, Ahsp, Tjp1, Imp3, Prmt6, Ctps1, Esd, Rab5if, Atp5f1d, S100a4, Snrpd2, LOC100503055, Trap1, F2r, Hoxb5, Ucp2, S100a6, Bola2, D8Ertd738e, Slirp, Mycn, Rfc2, H3f3a,
Vps28, Ndufa2, Rpl23a, Grcc10, Slc14a1, Ppp1r15a, Ranbp1, Bcs1l, Psmd1, Snrpg, Psmb8, Selenon, Zglp1, Ets2, Ctse, Snrpd3, Tnfaip2, Nipsnap2, Rsph3b, Csgalnact1, Dynll1, Pcbp1, Tuba8, Tk1, Ppic,
Gem, Tmem234, Rpl19, Tbxas1, Tbc1d24, Zfpm1, Tfr2, Prelid3b, Gmfg, Atp5me, Ralb, Atp5mj, Tmco1, Nckap1, Ripk1, Nrros, H2aj, Erdr1x, Pacsin2, Pglyrp2, Hint2, Dmac1, Rps18-ps6, Crip1, Josd1,
Rplp2, Nomo1, Sts, Erh, Myl6, Nup62, Nudt7, Rhoj, Gm12508, Hnrnpf, Nupr1, Ndufa6, Diaph1, Eif1b, Lgals3bp, Atp6v0e, Psmd5, Glb1, Vkorc1, Ccnd1, Rpl17-ps10, Atp5f1e, Nme1, Trim28, Mob1b,
Noa1, Pfn1, Csprs, Nt5dc2, Atp5mf, Tpst2, Rpl27, BC094435, Clec4d, Rpl14-ps1, Oaz1-ps, Gm6788, Tie1, Hsp90ab1, Selenow, Mrps33, Timm23, Tek, Cited2, Anapc11, Prmt2ip, Pim2, Plcl2, Ndufa3, Tab2,
Ssu72, Edf1, Uqcr11, Cd9, Tfg, Selp, Htra2, Rgs18, Clu, Khk, Cox14, Cdk1, Hbb-b1, Gstm2, Slc30a9, Dlg3, Hmox2, Nt5c3, Spats2, H2bc4, Rplp0, Krcc1

Down-regulated or lower (277):
1700097N02Rik, Arln, Atp6v1d, Hnrnpd, H2-Aa, Luc7l2, Ablim1, H2-Eb1, Adamts10, Serpinb1a, Rpl34, Ywhaz, Ube2e3, Rps27a, Ptprc, Rpl39, Rpl22l1, Cpne3, Irf2, Fam13b, Hnf4a, Rpl17-ps9, Dpp4, Pglyrp1, Hnrnph2,
Copa, Zfp422, Plac8, Aldh1a1, Sumo1, Taf9-ps, Fbp1, Smim14, Snord47, Dcaf12, Cbx6, Ivns1abp, Atp6v0c, Gm14434, S100a11, Ddx17, Dntt, Arpc2, Dek, Cnbp, Cox6a1, Mpeg1, Limd2, Gpc1, Ighm,
Rrn3, Arhgdia, LOC100044627, Zfp871, Gm2897, Hnrnph1, Ampd2, S100a9, Eef1b2, Gm2a, Rbmx, Pisd-ps3, Macroh2a1, Eif4g2, Gpn1, Zfp622, Sfxn3, Tmsb10, Tmed2, Tomm22, H2-Ab1, Rbm3, Ctr9, Ssbp1, Slc44a2,
Ca1, Serinc3, Slc25a37, Cd74, Slc25a36, Vapa, Igkv8-30, Hnrnpk, G6pdx, Gbp3, Shisa5, Sell, Mat2a, Ankrd10, Calr, Lmnb1, Hp1bp3, Atp11b, Mndal, Abcd3, Ddx4, Rps6, Serp1, Uqcrc2, Tdg,
Atp6ap2, Glo1, Rsrp1, Ints6l, Wdfy2, Atf1, Il2rg, Hlf, Ero1a, Camp, Stard7, Gm3150, Myl10, Pnp, Scd2, Hmgn2-ps1, Anxa1, Slc15a2, Ctla2b, Arap2, Oaz1, Zranb2, Pnrc2, Il1r1, Sun2,
Ptges3, Cd27, Ctsg, Vim, Dtx3, Tprg1l, Npc2, Snrpe, Pebp1, Ddx5, Ankrd13a, Uqcrb, Gm13430, Cycs, Eif5a, Ms4a3, Clec4a2, Flt3, Ftl1, Ywhaq, Cep20, Kat6a, Ppp1cb, Mcm6, Map3k1,
Ubp1, Camkk2, LOC100505062, Cat, Lcn2, Chchd2, Ifitm3, Cebpa, Ifi44, Rgs19, Satb1, Ppia, Mpc2, Gm3373, Hmgcs1, Laptm4b, Ctss, Hnrnph3, Phgdh, Ngp, Nono, Morf4l2, Arfgap2, Sgk3, H2-Q6,
Cd24a, Exosc8, Gsr, Mpo, Pptc7, Snx17, Morf4l1-ps1, Cxcr4, S100a8, Hnrnpul1, Hnrnpa2b1, Rps6-ps4, Cox5a, GM3601, Rbbp7, Map3k12, Rpl27a, Cd52, Zbtb18, Lbr, Il18, Arfgap1, Irf6, Helz2, Mcm4,
Igkj1, Gm7536, GM20253, LOC630855, Eif3g, AU020206, Cd53, Ric8a, Ccl3, Ptbp3, Mgst2, Rcsd1, H2az1, Actr3, Neat1, GM19420, Matr3, St8sia4, Cggbp1, Mtmr6, Gm6756, Prtn3, Jchain, Zfp26, Elane,
Rpl31-ps12, F13a1, Pgk1, Idh1, Arl3, LOC100503721, Ly6a, Smarcd2, F630007L15Rik, Fus, Myb, Gm4076, LOC433053, Srsf7, Wsb1, Nkg7, 2700099C18Rik, Ythdc1, Pdcd4, Csnk1a1, Wfdc21, Lmo2, Rps20, Zfand6, Rbm15,
Kansl1l, Arglu1, Gm5805, AW112010, Igh-VJ558, Fkbp3, Letmd1, Ifitm1, Myl12a, Tuba1b, Cnn3, Arhgdib, Elovl5, Gm19579, Ifitm2, Cd34, Gimap7, Ly6c1, Wfdc18, Xlr4c, Ighg, Adgrg3, D2Ertd93e, Emb, Trp53inp1,
Adcy7, Pdk1
